Organism: Homo sapiens
Source: Enrichr library LINCS L1000 Chem Pert
Set type: genes differentially expressed after treatment with a drug or compound
Resource: https://clue.io/

Up-regulated or higher (100):
BLK CCDC144A DNMT3L CRY2 ASCL3 DUSP22 ID2 FUT1 RSU1 ADH5 NKAPD1 PECR GHR C2CD2L ANKRD26 CD4 DNAJA2 GATA1 ETHE1 STIMATE ASMT ATP6V0E1 BRD3OS AKR1C2 SHC1
ATXN1 DACH1 GRM4 NOS3 DGAT1 BBIP1 SNCA CASP10 ABHD5 ESR1 CALHM2 DPT C10orf95 HNRNPL NEU2 PRKAG2 MBNL2 RPP38 GRK6 ADCY2 CD40 DPM2 CFH BHMT2 AARS1
DCAF11 DICER1 GRN GNAO1 DKK3 VWA7 ATF4 WBP1L P2RY2 ALDH3A2 PKP3 VAV3 SDHAF3 TTC23 MISP AP3S2 CSF2 ATP5F1D IDH3A CD80 GATD3 ASCL1 GADD45B ATXN2L CCR9
GDI2 BEX4 CRTC3 MRM2 EPS15L1 SLC25A46 ZNF329 PLS1 FGA DNAH3 ARHGAP26 ABCA4 AOX1 CD47 ATP2B1 NALF2 COLGALT2 ETV2 CACNG4 ARHGAP35 C5 DNAJC15 BTF3P11 WIPF2 EZH1

Down-regulated or lower (130):
ARID3B COL4A6 CD84 CES3 KIFBP ACTR5 ANKRD13C-DT HNRNPC API5 PRUNE1 COA1 NENF H2AZ2 FRAT2 GPATCH3 CHI3L1 CPOX FGF18 STAT5B ACAA2 GPR25 HGF LPGAT1 ADAM5 WASF3
ARID4B IL13RA1 CD47 GK GOLGA7 DEGS1 ASB1 ARMC8 CASP10 CIC BAD FN1 NGRN TIMM17B TRIB1 ANXA5 BTN3A1 AGO2 DAXX ACTB CDC123 FRAT1 LMX1B CDH18 ZC2HC1C
CCNC HUS1 GPX7 CDC16 GRAMD4 GUCA2B CD86 BMP1 RUNX1-IT1 SLC5A6 HAMP APAF1 C22orf31 ARFIP1 CIAO3 DNAJC6 NPC1 COL5A1 ACOT13 GFRA2 BABAM2 FUBP1 ANKRD27 CHKA PSME2
PPP6R1 MYL9 FERMT2 ATP6V1D EGFR CHIC2 H2AC8 OXCT1 GFI1B TOMM34 CLDN9 FGFR2 ATP2B1 FPR2 ELMO1 ADH7 AJAP1 ANKRD2 ARHGDIB ADCY1 IER3IP1 ANKLE2 BCAR3 EIF4G1 HROB
GRK3 GPLD1 ATP5MJ CLDN7 CACNB1 LSR CDKN1C GABRR2 GABRG2 APPBP2 DBN1 C2CD2 HGFAC ARHGEF40 COPS7B DPP6 DLX4 H2BC5 GTF2A1 CENPA CDKL5 CYP2D6 ATP8B4 GSTA1 CDC14A
CNIH1 POU2F2 RPN1 BMP5 COPZ1

Gene set: CPC005 PC3 24H-purvalanol a-10.0
